Gene set: 3d DAPM
Species: Rattus norvegicus
Database: Enrichr library TG GATES 2020
Set type: genes differentially expressed in rat or human cells and tissues after a compound
Resource: https://toxico.nibiohn.go.jp/english/

Genes (1977):
A1cf Aaas Aacs Aadac Aadat Aamdc Aanat Aarsd1 Aass Abat Abca3 Abca8 Abca8a Abcb1a Abcc3 Abcc5 Abcc6 Abcc8 Abcd3 Abcg2 Abcg5 Abcg8 Abhd14a Abi2 Abi3bp
Ablim1 Ablim3 Abtb3 Acaa2 Acad11 Acadm Acadsb Acat1 Acat2 Dap Ackr3 Acot12 Acot9 Acox2 Acox3 Acp5 Acsl1 Acsl5 Acsm3 Actc1 Actg1 Actn1 Actr2 Acyp1 Adam6
Adamts7 Adck5 Adgrf5 Adgrg2 Adgrv1 Adh7 Adhfe1 Adipor2 Adora1 Adprm Adra1b Aebp2 Afm Agfg1 Agl Agmo Ago2 Agpat3 Agrn Agtpbp1 Agtr1a Agxt Ahsp Aida Aif1
Aimp1 Ajuba Ak6 Akap13 Akap8l Akip1 Akr1b1 Akr1b15 Akr1c1 Akr1c14 Akr1c19 Akr1c3 Akr1c3l1 Akr7a3 Alas2 Albfm1 Aldh18a1 Aldh1a1 Aldh1a2 Aldh1a7 Aldh1l2 Aldh2 Aldh6a1 Aldh7a1 Aldoa
Alg8 Alkbh1 Alox15 Amacr AMD2 Amdhd2 Anapc15 Anapc2 Anapc5 Ang Angptl3 Angptl4 Angptl6 Ankfy1 Ankrd10 Ankrd44 Ano7 Anp32b Anxa1 Anxa2 Anxa4 Anxa5 Anxa7 Aoc1 Ap1s2
Apcs Apex1 Aplnr Apmap Apoa4 Apob Apobec1 Apoc2 Apon App Appl1 Aqp7 Aqp9 Arf6 Por Arhgap11a Arhgap15 Arhgap17 Arhgap18 Arhgap19 Arhgap30 Arhgap9 Arhgdia Arhgdib Arhgef26
Arhgef28 Arid5b Arl10 Arl11 Arl13b Arl6ip1 Armcx3 Arpc1b Arpc3 Arpc4 Arpin Arpp19 Arsl As3mt Asah1 Asf1a Asf1b Aspm Asxl1 Atad2 Atf3 Atg13 Atosa Atp13a5 Atp1b1
Atp5if1 Atp6v1d Atr Atrn Aunip Aurka Aurkb Avpr1a Awat1 Azgp1 B3galnt1 B3gnt2 B4galt5 Bard1 Baz1a Bbox1 Bbs7 Bcat1 Bckdha Bcl10 BCL2A1A Bcl2l12 Bcl7c Bclaf3 Bdh1
Bdp1 Bex3 Bex4 Bfar Bhlhe22 Bicd2 Birc2 Birc5 Bkgd Blm Bmf Bmp2k Bok Borcs8 Bphl Brca1 Brca2 Brd8 Brix1 Btg2 Btg3 Bub1 Bub1b Bub3 C11h3orf70
C18h18orf54 C1h19orf33 C1qc C2cd2 C2cd2l C2h4orf46 C5ar1 C5h1orf210 C5l1 C8g Ca2 Ca3 Ca5a Ca8 Cab39 Cab39l Calcrl Calm3 Calu Camk2d Cap1 Capg Capn2 Capn5 Card19
Carmil1 Cars2 Casp12 Casp2 Casp4 Casp8ap2 Cav2 Cblc Cbll1 CBM2 Cbx5 Ccar1 Ccdc120 Ccdc3 Ccdc34 Ccdc68 Ccdc93 Cchcr1 Ccl20 Ccl26 Ccl9 Ccn2 Ccna2 Ccnb1 Ccnb2
Ccnd1 Ccne1 Ccne2 Ccnf Ccng1 Ccnl2 Ccno Ccr1 Ccsap Cct2 Cct4 Cct5 Cct7 Cct8 Cd14 Cd200r1l Cd24 Cd276 Cd300a Cd300c2 Cd33 Cd44 Cd47 Cd52 Cd53
Cd63 Cd74 Cd83 Cd86 Cd9 Cd99 Cdc20 Cdc23 Cdc27 Cdc34 Cdc42ep1 Cdc42ep5 Cdc42se1 Cdc45 Cdc50a Cdca2 Cdca3 Cdca4 Cdca5l1 Cdca7 Cdca8 Cdip1 Cdk19 Cdk5rap2 Cdkl2
Cdkn1b Cdkn2c Cdkn2d Cdkn3 Cdo1 Cdr2 Cdt1 Ceacam1 Cebpd Cebpz Cela1 Cenpe Cenpf Cenpi Cenpk Cenpl Cenpm Cenpn Cenpq Cenpt Cenpv Cenpw Cep120 Cep250 Cep57
Cep57l1 Cep70 Cep76 Cerk Ces1d Cgref1 Ch25h Chaf1a Chaf1b Chdh Chek2 Ckb Chpf Chpt1 Chsy1 Chtf18 Ciao2b Cidea Cideb Cimap1b Cinp Cisd2 Cited2 Ckap4 Cklf
Cks1b Cks2 Clcn3 Cldn10 Cldn25 Cldn3 Cldn6 Cldn7 Clec10a Clec12a Clec2d2l2 Clec4a3 Clec7a Clic1 Clip2 Cln5 Cln6 Clpx Clu Cmss1 Cmtm7 Cnih4 Cnksr3 Cnn2 Cnn3
Cnpl Cobll1 Col12a1 Col14a1 Col18a1 Col1a1 Col1a2 Col4a1 Col4a2 Col5a2 Col6a3 Col8a1 Colec11 Colec12 Comp Comtd1 Coq10a Coro1a Cotl1 Cox6b2 Cpq Cpsf6 Cptp Cr1l Creld2
Crem Crip1 Crot CRXOS Cry2 Cryab Crybg2 Cryl1 Csad Cse1l Csf1r Csrp2 Cstb Cstf2 Cstf3 Ctc1 Cthrc1 Ctla2a Ctnna1 Ctnnal1 Ctps1 Ctsd Ctsh Ctsl Ctsz
Cttn Cttnbp2nl Cuedc2 Cutal Cxadr Cxcl12 Cxcl16 Cxcr4 Cyb561 Cyba Cybb Cyfip2 Cyp1a1 Cyp1a2 Cyp1b1 Cyp20a1 Cyp26a1 Cyp2a2 Cyp2c13 Cyp2c23 Cyp2d3 Cyp2d4 Cyp2e1 Cyp2j3 Cyp2t1
Cyp39a1 Cyp3a23-3a1 Cyp3a9 Cyp4a1 Cyp4f4 Cyp4f6 Cyp4v3 Cyp8b1 Cyrib Cystm1 Dab1 Dab2ip Dag1 Dazap1 Dbn1 Dbndd2 Dbt Dcaf11 Dcaf8 Dcakd Dcdc2a Dck Dclk1 Dclre1a Dclre1b
Dcn Dctd Dctn1 Dctpp1 Dcxr Ddc Ddhd2 Ddias Ddx18 Ddx39a Ddx52 Ddx59 Decr1 Dek Dele1 Dennd2a Dennd2d Depdc1 Depdc1b Dhrs13 Dhrs4 Dhrs7b Dhtkd1 Diaph3 Dio1
Dlgap1 Dlgap5 Dnajb1 Dnajb4 Dnajc10 Dnajc2 Dnajc3 Dnajc9 Dnmt1 Donson Dpp7 Dpt Dpy30 Dpyd Dpys Dpysl2 Dram1 Dscc1 Dsn1 Dspp Dstl1 Dtl Dtymk Duoxa1 Dusp10
Dusp14 Dusp7 Dut DYNLT1A Dynlt2b E2f1 E2f5 E2f8 Ebpl Echdc3 Ecm1 Ecrg4 Ecscr Ect2 Edem1 Ednra Eed Eef1akmt1 Eef1e1 Eeig1 Eeig2 Efemp2 Efhd1 Efna5 Egr1
Egr2 Ehd4 Lbp Ehhadh Eif2b3 Eif2s1 Eif4e3 Eif4ebp1 Eif6 Elapor1 Elk4 Elovl5 Elovl6 Emc9 Emp1 Emp3 Enc1 Endod1 Entpd2 Eogt Epb41l2 Epb41l5 Epcam Ephb6 Ephx1 Epn2
Eppk1 Erap1 Ercc6l Erg28 Erh Eri2 Erp44 Esco2 Espl1 Esr1 Etfb Etfdh Etfrf1 Ethe1 Etnk2 Ets2 Exo1 Exosc8 Exosc9 Ext1 Extl1 Ezh2 Ezr F11r F12
Faap20 Fabp12 Fabp2 Fabp7 Fadd Fads3 Fahd1 Fam110a Fam171a1 Fam180a Fam216a Fam220a Fam3c Fam72a Fam76a Fam89a Fancb Fancd2 Farp1 Fasn Fat1 Fblim1 Fbln5 Fbn1 Fbxo30
Fbxo8 Fbxo9 Fcer1g Fcgr3a Fcnb Fen1 Fer1l5 Fermt3 Fev Fgf21 Fgl2 Fgr Fhl2 Filip1l Fitm2 Fkbp10 Fkbp1a Flii Flna Flvcr2 Flywch2 Fmo1 Fmo3 Fmo5 Fn3k
Pfas Fntb Foxa1 Foxh1 Foxm1 Foxn3 Frmpd4 Ftcd Fubp1 Fxr1 Fxyd2 Fxyd5 Fxyd6 Fzd1 Fzr1 G0s2 G3bp1 Gabbr1 Gadd45b Gar1 Gart Gas2l3 Gas5 Gatd3a Gba1
Gbp2 Gca Gcdh Gckr Gdf15 Gemin7 Gemin8 Ggct Ghrl Gid4 Gins1 Gins4 Gipc1 Gjb1 Gjb2 Gjd3 Glipr1 Glrx3 Gls Gls2 Glt8d1 Glyat Glyctk GM13377 GM14744 GM20498
GM4961 GM9833 Gmnn Gnai2 Gnai3 Gnat3 Gnb1 Gng12 Gng2 Gngt2 Gnmt Gnpda1 Gnptab Golt1a Gorab Got2 Gpam Gpatch11 Gpld1 Gpm6b Gpnmb Gpr19 Gprasp2 Gprasp3 Gpsm2
Gpt Gpt2 Gpx2 Gpx3 Gpx7 Gpx8 Gramd4 Grb10 Grk5 Grk6 Grn Gsn Gsr Gss Gsta3 Gsta4 Gstm3 Gstm7 Gstp1 Gstp3 Gstz1 Gtf2f1 Gtf3a Gtse1 Gucy1b2
Gucy2c Guk1 Gulo H19 H1f10 H2al2l H2ax H2az1 H2bc21 Hace1 Hacl1 Hagh Hamp Hao1 Hao2 Hat1 Haus4 Haus6 Haus7 Haus8 Hbb-b1 Hck Hdac1 Hdc Hddc3
Hdgf Hebp2 Hemgn Hes1 Hexim1 Hey1 Hhip Higd1a Hirip3 Hlcs Hltf Hmgcr Hmgcs1 Hmgcs2 Hmgn2 Hmgn3 Hmmr Hnrnpa1 Hnrnpa3 Hnrnpf Hnrnph1 Hnrnpu Homer1 Hopx Hpcal1
Hpf1 Hprt1 Hrct1 Hsd17b10 Hsd17b2 Hsd17b6 Hsd3b7 Hsdl1 Hsdl2 Hspa14 Hspa1a Htatip2 Hycc2 Hykk Hyls1 Hyou1 Ica1 Icam1 Id1 Id2 Id4 Idi1 Ier5 Ifgga2l1 Ifi27l2a
Ifi30 Ifitm1 Ifitm2 Ifitm3 Ifnar2 Ifngr1 Ifngr2 Ift25 Ift74 Ift80 IGF1SL2 Igf2bp3 Igf2r Igfals Igfbp1 Igfbp2 Igfbp3 Igsf6 Ikbip Il10rb Il17b Il18 Il1a Il1r2 Il1rap
Il33 Il3ra Il6r Il7r Ilf2 Impa2 Impdh2 INF2Q Inhba Inhbb Inhbc Inhbe Inpp1 Insig2 Ipo11 Ipo5 Ipo7 Iqgap1 Iqgap3 Irs3 Isg20 Isoc1 Isy1 Isyna1 Itga6
Itga7 Itgal Itgb1 Itgb2 Itgb3bp Itih1 Itm2c Ivd Iws1 Izumo4 Jam2 Jpt1 Jpt2 Jun Junb Jund Kat6b Kcne3 Kcnh1 Rerg Kcnj8 Kcnk5 Kctd15 Kctd20 Kdelr3
Khk Kiaa0232 Kiaa0586 Kif11 Kif12 Kif18a Kif18b Kif20a Kif20b Kif22 Kif23 Kifc1 Kifc3 Klf11 Klf12 Klf4 Klf6 Klf9 Klrg1 Kmo Kmt5a Knstrn Kntc1 Kras Krt18
Krt19 Krt20 Krt87 Kyat1 Kyat3 Kynu L3hypdh L3mbtl2 Lama5 Lamb1 Lamc2 Laptm5 Lasp1 Lbhd2 Lcn2 Lcp1 Cdk1 Lgals1 Lgals2 Lgals3 Lgmn Lgr4 Lgsn Lig1 LILRB4A
Limk2 Lin54 Lin7a Lin9 Lipc Lman1 Lmna Lmnb1 Lmnb2 LOC100909491 LOC100910424 LOC100911038 LOC100911946 LOC100912041 LOC100912151 LOC100912449 LOC100912469 LOC100912602 LOC102546572 LOC102548267 LOC102549726 LOC102550606 LOC102552343 LOC102552369 LOC102554026
LOC102554403 LOC102557498 LOC134484068 LOC501038 Loxl1 Lpcat1 Lpl Lpxn Lrp3 Lrp5 Lrrc28 Lrrc4 Lrrc75a Lrrfip1 Lsm1 Lsm2 Lsm3 Lsm4 Lsm8 Lsp1 Lsr Lss Lta4h Ltbp1 Lto1
Lurap1l Ly6e Ly75 Ly86 Ly96 Lyar Lypla1 Lysmd2 Lyz2 Mab21l3 Macir Macrod1 Macrod2 Mad2l1 Mad2l2 Maff Mafg Mafk Maged1 Maged2 Magee1 Magi3 Magix Magohb Mak16
Mamdc2 Man1a2 Manba Maob Map1lc3a Map2 Map4k4 Mapk1 Mapre1 Mat2a Mavs Mbd2 Mboat1 Mccc1 Mccc2 MCHM2 Mcm3 Mcm4 Mcm5 Mcm6 Mcm7 Mcm8 Mcub Mdc1 Mdh1
Mdm2 Mdp1 Me3 Mecom Med10 Med13 Med15 Melk Meox2 Mex3b Mex3c Mex3d Mgat3 Mgme1 Mgmt Mgp Midn Mims2 Mink1 Mis18a Mki67 Mlec Mlf1 Mmd Mmd2
Mmp12 Mmp15 Mmp19 Mmp23 Mmp3 Mms22l Mnd1 Mob3a Mpdz Mpeg1 Mphosph6 Mreg Mro Mrps12 Mrto4 Msh2 Msl3 Msn Mtap Mtcl2 Mterf2 Mthfd1l Mtmr12 Mtmr7 Mto1
Mup4l1 MUP8 Mvk Mvp Mxd3 Myadm Mybl1 Myh10 Myl12a Myl4 Myo1c Myo5a Myo5b Myo5c Myof Mzt1 N4bp2 Naa15 Naa40 Nab2 Nadk2 Nagk Naglu Nap1l1 Napsa
Narf Nasp Nat8 Nat8f4 Ncapd2 Ncapd3 Ncapg2 Ncaph Ncaph2 Ncdn Nckap1l Ndc1 Nde1 Ndn Ndrg2 Nectin2 Nedd4l Nedd9 Negr1 Nek3 Neurl3 Nfe2l2 Nfkb2 Nfkbid Nfya
Cbfb Nhsl3 Nid2-ps16 Nim1k Nip7 Nipal2 Nipsnap1 Nmnat3 Nnmt Nol3 Nol8 Nolc1 Nono Nop56 Nop58 Nox4 Npdc1 Nphp1 Npl Npw Nqo1 Nr5a2 Nras Nrep Nrg1
Nrtn Nsd3 Nsmce2 Nsmce4a Nt5c3b Nt5dc2 Nt5e Nucb2 Nucleolin Nudcd1 Nudcd2 Nudt12 Nudt21 Nudt5 Nuf2 Nup107 Nup133 Nup153 Nup155 Nup205 Nup37 Nup43 Nup54 Nup62 Nup85
Nup88 Nup93 Nusap1 Nxpe2 Nxt1 Nxt2 Oasl2 Obp3 Odc1 Odf2 Odf2l Olfml3 Olr1 Olr59 Orc6 Omd Orm1 Osbpl11 Ost4 Otc Otub2 Otud1 Otulinl Oxct1 P2rx7 P2ry12
P4ha1 Pabpc1l2a Pabpc4 Pafah1b2 Pak1ip1 Papss2 Paqr4 Paqr8 Paqr9 Pard3 Pard6b Parpbp Pawr Paxip1 Pbdc1 Pbk Pbx3 Pcbp4 Pcdh17 Pcgf5 Pcgf6 Pclaf Pcm1 Pcna Pcolce
Pcsk9 Pctp Pdcl3 Pde6d Pdia4 Pdk1 Pdk3 Pdk4 Pdlim1 Pdlim7 Pdss2 Pea15 Peds1 Pelo Perp Pex11a Pex19 Pfdn4 Pfkp Pfn1 Pgghg Pgm1 Pgp Pgrmc2 Phf20
Phf6 Phgdh Phlda3 Phldb2 Pi4ka Pigx Pik3ap1 Pik3c2g Pik3r1 Pimreg Pink1 Pira2 Pithd1 Pkdcc Pkia Pkib Pklr Pkmyt1 Pkp2 Pla1a Pla2g12a Pla2g15 Pla2g2d Pla2g4a PLAC9A
Plau Plbd1 Plcxd2 Pld3 Plec Plek2 Plin2 Plin3 Plk1 Plk4 Plod2 Plpp2 Plpp3 Plscr1 Plxnb1 Plxnc1 Pm20d2 Pmf1 Pmm1 Pmp22 Pnkd Pnn Pno1 Poc1a Pola1
Pold1 Pold2 Pold4 Pole Pole2 Polg2 Rpa2 Polr1c Polr1d Polr1f Polr2c Polr2g Polr3g Pon1 Popdc2 Postn Poteml2 Pou6f1 Ppan Ppfibp1 Ppic Ppif Ppih Ppil1 Ppl
Ppm1k Ppp1r12a Ppp1r15a Ppp1r3b Ppp2cb Ppp2r1b Ppp2r2a Ppp2r2d Ppp2r5a Pprc1 Praf2 Prc1 Prim1 Prim2 Prkaa1 Prkcb Prlr Prmt2ip Prnp Prodh1 Prodh2 Prom1 Prps2 Prr13 Prr5
Prss35 PRSS43 Prss8 Prtg Psat1 Psen2 Psip1 Psma7 Psmb10 Psmb9 Psmc3ip Psmg3 Psmg4 Pspc1 Ptbp1 Pter Ptgfrn Ptgr3 Ptgs1 Pth1r Ptk7 Ptn Ptpn21 Ptprc Ptprd
Ptpro Ptrh1 Ptrh2 Pttg1 Pvr Pycard Pygb Qprt Qsox1 R3hdm2 Rab13 Rab1b Rab32 Rab3d Rab40b Rabgap1l Rac1 Racgap1 Rad18 Rad21 Rad50 Rad51ap1 Rad51b Rad54l Rai14
Ralbp1 Ramp2 Rangap1 Raph1 Rasa3 Rasgrp2 Rassf1 Rb1 Rbbp7 Rbbp8 Rbfa Rbl1 Rbms1 Rbp7 Rbpms Rcbtb2 Rcn1 Rcn2 Rcn3 Rdh10 Rdh7 Recql4 Reep4 Reep5 Rell1
Reln Rem2 Rexo2 Rfc2 Rfc3 Rfc4 Rfc5 Rflnb Rftn1 Rfwd3 Rfx5 Rgs10 Rgs2 Rgs5 Rhbdf1 Rhbdf2 Rhbdl3 Rhob Rhoc Rida Rif1 Riok2 Ripk3 Ripply1 Rmdn2
Rnase1l2 Rnaseh2a Rnasel RNASET2A Rnd1 Rnd3 Rnf11l2 Rnf141 Rnf168 Rnps1 Rogdi Rpap2 RPS4L Rps5 Rps6ka3 Rpusd3 Rras Rrm1 Rrp1b Rsad2 RT1-Ba RT1-Da RT1-Db1 Rt1-ec2 RT1-S3
RT1-T24-4 Rtn1 Rtn4 Rtp3 Rusf1 S100a10 S100a11 S100a4 S100a6 S1pr1 S1pr2 Sack1d Sae1 Samd4b Sanbr Sapcd2 Sardh Sass6 Saxo6 Scaf11 Scamp5 Scarb2 Scoc Scpep1 SCPRO2
Scrn2 Sctr Sdc2 Sdcbp Sds Sebox Sec14l2 Sec24b Sec63 Sectm1b Sel1l Selenoh Selenom Selenon Selenop Selenow Sema3c Sepsecs Serpina3c Serpina3l Serpina3m Serpina4 Serpina6 Serpinb1a Serpinb9
Serpinh1 Sestd1 Setd4 Setx Sez6 Sfmbt2 Sfpq Sfrp1 Sfxn3 Sgo1 Sgsm3 Sh3bgr Sh3bgrl Sh3bgrl3 Sh3bp5l Sh3glb1 Sh3kbp1 Shcbp1 Shmt2 Sik2 Siral2 Sirpa Siva1 Ska1 Ska3
Skap2 Slamf9 Slc10a1 Slc13a4 Slc16a13 Slc16a6 Slc17a2 Slc17a3 Slc19a2 Slc1a4 Slc20a1 Slc20a2 Slc22a23 Slc22a25 Slc22a30 Slc22a8 Slc23a2 Slc25a13 Slc25a21 Slc25a24 Slc25a28 Slc25a38 Slc25a4 Slc25a48 Slc2a5
Slc30a10 Slc33a1 Slc35e3 Slc37a1 Slc37a4 Slc38a2 Slc38a3 Slc39a8 Ca1 Slc41a2 Slc41a3 Slc45a3 Slc46a1 Slc46a3 Slc48a1 Slc4a1 Slc4a4 Slc50a1 Slc66a3 Slc6a12 Slc6a13 Slc6a9 Slc7a1 Slc7a6 Slc8a1
Slco1a1 Slco1a6 Slco1b2 Slco2a1 Slco2b1 Slfn9 Smarca2 Smarca4 Smarca5 Smarcb1 Smc2 Smc4 Smc5 Smchd1 Smim14 Smim22 Smn1 Smoc1 SMS-PS Snap29 Snrk Snrnp25 Snrpa Snrpa1 Snrpb
Snrpd1 Snrpd3 Snrpe Snrpf Snx1 Snx10 Snx5 Sod3 Xdh Sowahc Sox4 Sp2 Spag5 Spata6 Spc24 Spc25 Spdl1 Spink1 Spint1 Spon1 Spp1 Spsb4 Sptan1 Sqle Srd5a1
Srd5a3 Sri Srpk1 Srrm2 Srsf2 Srsf6 Srxn1 Ssrp1 St14 St3gal1 St6gal1 St8sia1 Stac3 Stap2 Stard13 Stard5 Stat6 Stau2 Steap3 Stil Stk10 Stk17b Stn1 Ston2 Strn
Sucla2 Suclg2 Sugp1 Sugt1 Sult1c2a Sult1c3 Sult1e1 Dst Sumo2 Suox Suv39h2 Sync Synpo Tacc2 Tacc3 Taf10 Taf1d Tafa2 Tagln Tagln2 Tapbp Tardbp Tax1bp3 Tbc1d1 Tbc1d19
Tbc1d31 Tbcel Tbl1x Tceal9 Tcerg1 Tcf19 TCPM1 Tdo2 Tdp1 Tec Tef Ten1 Tent5a Tent5c Tex10 Tex30 Tfap4 Tfb2m Tfpt Tgfb1i1 Tgif1 Tgoln2 Thbd Them7 Thnsl1
Thoc7 Thrb Thrsp Thyn1 Tifa Tifab Timcc Timeless Timm17a Timp1 Timp2 Tjp1 Tjp2 Tk1 Tlcd3a Tlcd4 Tlr1 Tm6sf1 Tma16 Tmbim7 Tmem106a Tmem106b Tmem119 Tmem120a Tmem132a
Tmem138 Tmem140 Tmem14a Tmem150c Tmem184b Tmem43 Tmem47 Tmem50b Tmem97 Tmod3 Tmpo Tnc Tnfaip3 Tnfaip8 Tnfaip8l1 Tnfaip8l2 Tnfrsf12a Tnnt2 Tns3 Tom1l2 Tomm20 Top2a Topbp1 Tp53rkb Tpbg
Tpd52 Tpd52l2 Tpm2 Tpm3 Tpm4 Tpr Traf3 Trafd1 Trak2 Trib3 Trim2 Trim24 Trim28 Trim32 Trim35 Trim37 Trim47 Trim59 Trio Trip6 Trit1 Trmt10b Trmt44 Trmt61a Trpc2
Tsc22d1 Tsc22d2 Tsc22d4 Tslig2 Tspan12 Tspan13 Tspan6 Tspan8 Tspo Tspyl4 Tsr1 Tsx Ttc3 Ttc9c Ttk Ttpa Ttpal Tubb4b Tubb5 Tubb6 Tubg1 Tubgcp2 Tusc3 Twsg1 Txlna
Txnrd1 Tyms Tyro3 Tyrobp U2af1 U2surp Ubap2 Ube2c Ube2d1 Ube2s Ube2t Ube4a Ubr3 Ubtd2 Ugcg Ugt2b1 Ugt2b34l1 Uhrf1 Unc93b1 Upb1 Urad Urb1 Uri1 Uroc1 Usp1
Usp10 Usp14 Usp43 Utp15 Utp25 Uxs1 Uxt Vangl1 Vasp Vav2 Vdac2 Vdac3 Vim Vipr1 Vldlr Vmac Vps36 Vrk1 Vwa8 Vxn Wbp1l Wdhd1 Wdr11 Wdr43 Wdr44
Wee1 Wfdc1 Wfdc21 Wfdc3 Wls Wnk1 Wtap Wwc2 Wwc3 Xiap Xkr5 Xpnpep2 Xpo1 Xpo4 Xrcc2 Xrcc5 Xtbd1 Yaf2 Ythdf2 Ywhag Ywhah Ywhaq-ps1 Ywhaz Zbtb5 Zc3h14
Zc3h15 Zdhhc13 Zdhhc2 Zfas1 Zfp275 Zfp367 Zfp36l2 Zfp568 Zfp593 Zfp622 Zfp639 Zfp664 Zfp703 ZFP750 Zfp770 Zfp955a Zmym1 Znrf2 Zpr1 Zranb3 Zscan5b Zwilch Zwint Zyx
